Organism: Mus musculus
Source: Enrichr library HDSigDB Mouse 2021
Set type: gene signatures collected for Huntington's disease research
Resource: https://www.hdinhd.org/

Genes (26):
- Cd86 (CD86 antigen)
- Gpr183 (G protein-coupled receptor 183)
- Slc2a5 (solute carrier family 2 (facilitated glucose transporter), member 5)
- P2ry13 (purinergic receptor P2Y, G-protein coupled 13)
- Cxcl16 (C-X-C motif chemokine ligand 16)
- Adora3 (adenosine A3 receptor)
- P2ry12 (purinergic receptor P2Y, G-protein coupled 12)
- Gpr160 (G protein-coupled receptor 160)
- Trem2 (triggering receptor expressed on myeloid cells 2)
- Ifngr1 (interferon gamma receptor 1)
- Cd79b (CD79B antigen)
- Tyrobp (TYRO protein tyrosine kinase binding protein)
- Tmem37 (transmembrane protein 37)
- Cysltr1 (cysteinyl leukotriene receptor 1)
- Ecscr (endothelial cell surface expressed chemotaxis and apoptosis regulator)
- Gpr34 (G protein-coupled receptor 34)
- Fcrl1 (Fc receptor-like 1)
- Ccr5 (C-C motif chemokine receptor 5)
- Cmtm7 (CKLF-like MARVEL transmembrane domain containing 7)
- Tlr6 (toll-like receptor 6)
- Adgre1 (adhesion G protein-coupled receptor E1)
- Ptafr (platelet-activating factor receptor)
- Slco2b1 (solute carrier organic anion transporter family, member 2b1)
- Sting1 (stimulator of interferon response cGAMP interactor 1)
- Cd53 (CD53 antigen)
- Tnfrsf17 (tumor necrosis factor receptor superfamily, member 17)

Set: Microglial Sensome Genes Down-Regulated In Old Vs Young Microglia PMID24162652
Study: PMID:24162652
